SA-424534
Homo sapiens, Harmonizome dataset LINCS L1000 CMAP Chemical Perturbation Consensus Signatures

Set type: small molecule perturbation
Association: gene-small molecule associations by differential expression of gene following small molecule perturbation
Measurement: gene expression by L1000 assay

Increased expression (2):
- RPS4Y1 (ribosomal protein S4 Y-linked 1)
- NFKB2 (nuclear factor kappa B subunit 2)
